Organism: Homo sapiens
Source: Enrichr library LINCS L1000 Chem Pert Consensus Sigs
Set type: genes differentially expressed after treatment with a drug or compound
Resource: https://maayanlab.cloud/sigcom-lincs/#/Download

Up-regulated or higher (247):
ABCC3, ABCG2, ACTA2, ADAM12, ADAT1, ADD3, ADIRF, ADORA2B, AGL, AK4, AKR1B10, AKT3, ALDH3A2, ALDOB, AMPH, ANO1, ANP32B, ANPEP, ANXA10, AREG, ARHGEF40, ARL4A, ARL6IP1, ATP2B2, ATP5MC2,
ATP6V1D, BBOX1, BCL2A1, BDKRB1, BHLHE41, BHMT, BHMT2, BRINP1, BST2, CA12, CADPS2, CANT1, CARD10, CAVIN3, CCL22, CD200, CDC25B, CDC42EP3, CDH18, CDH2, CEACAM1, CEMIP, CETN3, CHI3L1, CLDN10,
CNN1, COMMD4, COPS3, CRABP2, CREM, CRNN, CTPS1, CX3CR1, CXCL12, CXCL6, CYP1B1, CYP3A5, DACH1, DDX10, DDX50, DNAJC12, DPYD, DUOX2, DUSP2, DUSP5, DYRK3, ECHDC3, EDF1, EHD3, EHHADH,
EIF1AX, EIF4A1, EIF4E2, EIF4EBP2, EMX2, ENPEP, ENPP2, EPB41L1, EPHA2, EPN2, EREG, ESR1, EVI2A, EXTL2, FANCL, FBP1, FMO1, FNBP1, FOSL1, FSCN1, FUT8, FXYD5, FZD2, GALNT11, GALNT6,
GAREM1, GATM, GRWD1, GTPBP8, HAT1, HERC5, HMG20B, HPCAL1, HPGD, HSPA13, HSPB8, IER2, IGF1, IGFBP6, INAVA, INTS8, IPO13, ITGA3, KCNJ2, KCNN4, KIF14, KLHL23, KLK6, KPNA2, KRT14,
KRT17, KRT7, LY6E, MAGED2, MAOB, MCOLN1, MDFIC, MEIS2, MET, MMD, MPPED2, MRPS16, MRPS2, MTRR, NACC2, NDN, NES, NID1, NOL11, NR2F1, NR2F6, NRIP1, OAS1, OAS2, PBX1,
PCK1, PDZK1IP1, PEA15, PEG10, PEG3, PHLDA1, PI3, PIPOX, PLAT, PLCL2, PLIN3, PLPP2, PLPP3, PLSCR1, PNMA8A, POGLUT2, PPP1R12A, PPP1R26, PRL, PRPSAP2, PRSS21, PSMD11, PSMD3, PTBP2, PTN,
PTRH2, PTX3, PUDP, PUF60, PWP1, RAN, RASGRP3, RBKS, RBM23, RBM34, RBPMS, RGS1, RGS3, RHCG, RHOBTB1, RIC8B, RNF167, RNPS1, RRS1, S100A2, S100A7, SAMSN1, SELPLG, SEMA4C, SERPINB6,
SERPINB9, SHB, SHQ1, SLC17A3, SLC47A1, SLCO3A1, SMARCD3, SNAI2, SNAPC1, SNX11, SPATS2, SPDEF, SPRR3, SRGN, SSH1, SSPN, SSR1, STAC, SYNM, TCN1, TDG, TEX30, TFF1, THBS2, TLR4,
TM4SF1, TMEM158, TMEM176A, TMEM176B, TMEM47, TNFAIP8, TPK1, TRAPPC3, TRIM16, TWIST1, UBE3C, UBQLN2, UNG, UPP1, VCP, VDAC3, VDR, VIM, VPS35, VPS37B, WNT5A, ZNF302

Down-regulated or lower (246):
ABHD3, ABLIM1, ACKR3, ADH1B, AEBP1, ALCAM, ALDH1A1, ANOS1, ANXA3, ANXA4, APOA1, APOA2, APOD, AQP1, AQP3, ARHGEF10, ARPP19, ARPP21, ATP2A3, B4GALT1, BAALC, BAD, BANK1, BCL11B, BMP2,
C3, CALML5, CAPN2, CASP2, CAST, CBS, CCDC88C, CCN2, CCN5, CD163, CD19, CD44, CD72, CD79A, CD99, CDK2, CEACAM6, CKB, CLDN3, CLEC2B, CLIC3, CNPY3, COL18A1, COL5A2, COMP,
CPS1, CST3, CSTA, CTNND1, CTSV, CXCL9, CYB5A, CYBA, CYFIP2, DAPK1, DBN1, DBP, DDIT3, DDIT4, DEPP1, DHCR24, DHCR7, DIAPH1, DKK2, DKK3, DNAJA3, DNASE1L1, DPYSL3, DSG1, DUS1L,
E2F2, EDEM1, EHF, EIF1AY, ELOVL5, ESRP1, EXPH5, EZR, F3, FADS1, FADS2, FASN, FGFR3, FKBP5, FN1, FOXN3, FOXO1, FXYD3, FZD5, GADD45B, GALNT3, GAS1, GCH1, GLUL, GOLIM4,
GPC3, GPNMB, GPX3, GRHL2, GRN, GSN, GSTP1, HBB, HHEX, HLA-DMB, HLA-DQA1, HMGCS1, HYOU1, IDO1, IFITM1, IGFBP2, IGFBP5, IKZF1, IL1R1, INHBA, IRF8, IRS2, ITPRID2, KLF13, KLF9,
KLHL21, KLRK1, KPNA3, LAMP5, LANCL1, LAP3, LEF1, LGR5, LMO2, LMO3, LRIG1, LRRC15, LSS, LYZ, MACF1, MAOA, MAP1LC3B, MAP7, ME2, MKNK1, MT1F, MT1G, MT1M, MT1X, MTUS1,
MXRA7, NEDD9, NFATC3, NGRN, NKX2-1, NR2F2, NUPR1, NVL, OAT, OSR2, P2RY14, PAX5, PCSK1, PER1, PERP, PFKM, PGC, PGGHG, PIK3IP1, PLA2G2A, PPP3CA, PRAME, PRDX2, PRR15L, PTGS2,
PTK2, PTPRK, PTTG1IP, QDPR, RAB25, RFNG, RGL2, RGS16, RHOB, RUBCNL, RUNX1, S100P, SC5D, SCAF8, SCD, SCG2, SCGB1A1, SEC14L1, SELENOP, SERINC5, SERPINA1, SERPINB7, SERPINF1, SERPING1, SFTPA2,
SFTPB, SFTPC, SFTPD, SH3YL1, SIK1, SLBP, SLC26A2, SLC38A2, SLC39A8, SLC7A6, SORBS3, SORD, SORL1, SPARCL1, ST13, STUB1, SYBU, TBC1D31, TCL1A, TGFBI, THBS4, TM7SF2, TMBIM1, TMSB15A, TNXB,
TPD52L1, TRIB2, TRIM2, TSPAN13, TSPAN7, TSPAN8, TXNDC9, TXNIP, UBL3, UBR7, UCP2, VAMP5, VEGFB, VLDLR, VPREB1, VTCN1, WEE1, WSB1, YBX3, ZBTB16, ZC3HAV1

Gene set: Zoxazolamine
